# LJP006 MCF10A 24H-BI-2536-10

Organism: Homo sapiens
Source: Enrichr library LINCS L1000 Chem Pert
Set type: genes differentially expressed after treatment with a drug or compound
Resource: https://clue.io/

Up-regulated or higher (208):
ACAA1, ACKR3, ACSL3, ADGRG2, AKR1C1, AKR1C2, AKR7A2, ALCAM, ALDH2, ALDOC, ANO10, ARL8B, ASAH1, ASMTL, ASPN, ATF3, ATP1B1, ATP2B1, ATP5IF1, BAMBI, BBLN, BEX1, BEX3, BLVRB, BNIP3L,
BSCL2, BTBD3, BTG1, C4BPA, CADM1, CCDC85B, CCNG2, CD24, CD36, CD59, CDC42BPA, CDKN1A, CEMIP2, CHGB, CIRBP, CLU, COX7A1, CRIP1, CTSB, CXADR, CYFIP2, CYP51A1, DDAH2, DHCR24, DHCR7,
DNAJC6, DUSP10, DUSP4, EEF1A2, EFNB2, EID1, ENAH, ENO2, ENPP1, ENPP4, EPHX1, FABP4, FADS1, FADS2, FADS3, FAM117A, FAM50A, FBXO2, FDFT1, FDPS, FGA, FGB, FGG, FKBP1B, FTH1,
FUCA1, G6PD, GADD45B, GDI1, GLRX, GPC1, GPX4, GRN, GSN, GSTM3, GULP1, H1-2, H2AC25, H2AC6, H2BC12, H2BC12L, H2BC21, H2BC4, H2BC5, H3C10, H4C8, HBP1, HLA-DQA1, HLA-E, HMGCR,
HMGCS1, HMOX1, ID1, ID2, IDH1, IDI1, IDUA, IER5, IFI27, IFI6, INSIG1, INSM1, IRF7, ISG15, JUND, KCNK3, KIF2C, KLF10, LAGE3, LAMP2, LBH, LDLR, LDOC1, LGMN, LPIN1,
LSS, LXN, MAF, MAGED1, MAGED2, MAN2B1, MAP1LC3B, MARCKSL1, MCOLN1, ME1, METRN, MMP1, MSMO1, MSX1, MTSS1, MUC1, NEBL, NEU1, NPC1, NQO1, NR4A3, NRCAM, NTS, P4HTM, PALLD,
PBXIP1, PEG10, PF4, PIK3C2B, PINK1, PIP5K1B, PLA2G15, PLAAT3, PLD3, PLEKHB1, PLK2, PLXNC1, POR, PPBP, PRAF2, PRKAR2B, PSAP, RAB9A, RARRES1, RBP4, RHOQ, RNASE1, RNASET2, RPS4Y1, RRAGC,
RSRP1, RTL8C, RTN3, SAT1, SC5D, SCD, SELENBP1, SELENOP, SERPINA5, SH3BGRL, SLC6A8, SNN, SOX4, SOX9, SPTSSA, SQLE, SQSTM1, STAT1, STX7, STXBP1, TENT5A, TESC, TFF3, TLE1, TM7SF2,
TPST2, TUBA1A, TUBB2A, TXNRD1, VAT1, VWA5A, WIPI1, YPEL5

Down-regulated or lower (200):
ABCE1, ADORA2B, ADRB2, AK2, AKT3, ALDH1A3, ANP32B, ANP32E, ANPEP, ANXA1, AQP3, ARHGDIB, ASPM, ATAD2, AURKA, AURKB, BDH1, BIRC5, BRCA1, BUB1, C1QBP, CA12, CACYBP, CCNA2, CCNB2,
CCND2, CCT2, CDC25A, CDC45, CDC6, CDCA3, CDCA4, CDK1, CDK6, CENPA, CENPN, CEP55, CHEK1, CHEK2, CKS1B, CLEC2B, COL4A1, COL4A2, CRYBG1, CSE1L, CSTA, CXCL14, CXCL8, DBF4, DDX21,
DDX39A, DEK, DLGAP5, DNAJC9, DSCC1, DTL, DUT, EGFR, ELANE, EMG1, ENO1, ERAP2, ESPL1, EXO1, EXOSC2, EXOSC8, FANCI, FAS, FBL, FEN1, FGFBP1, FIRRM, FKBP11, FOSL1, FOXM1,
FXYD5, GALNT14, GBP1, GEMIN4, GINS1, GINS2, GINS3, GTSE1, HJURP, HMGA1, HMGA2, HMGB2, HMMR, HNRNPH3, IARS1, IFI16, IFRD2, IL1B, IPO5, JADE2, KARS1, KIF11, KIF14, KIF15, KIF18B,
KIF20A, KIF23, KIF4A, KRT18, KRT5, LMNB1, LOX, LSM5, MAD2L1, MCAM, MCM10, MCM2, MCM3, MCM4, MCM5, MCM6, MCM7, MKI67, MLLT11, MRPL3, MTHFD1, MYBL2, NCAPG, NDC1, NDC80,
NEK2, NET1, NETO2, NIBAN1, NOLC1, NOP16, NUP107, NUP85, OIP5, ORC6, P3H2, PA2G4, PARP2, PBK, PCLAF, PDSS1, PFAS, PLAC8, PLK1, PLK4, POLE2, POLR1G, PRIM1, PRKCH, PTGIS,
PYCR1, RACGAP1, RAD51, RAD51AP1, RFC2, RFC3, RPS11, RRM1, RRM2, RRS1, S100A2, SERPINB2, SERPINE1, SHCBP1, SKP2, SLC1A3, SLC3A1, SLC43A3, SMAGP, SMC2, SOX11, SPC25, SPDL1, SPRR1A, SPRY2,
SRM, SRP72, STMN1, SUV39H1, SVIL, SYNCRIP, TCERG1, TFPI2, TIPIN, TMPO, TOP2A, TPX2, TRIM14, TRIP13, TSPAN4, TSR1, TWIST1, TYMS, UBE2C, UCHL5, VRK1, YWHAE, ZEB1, ZWILCH, ZWINT
